Set: MGS318 Murine prim myotube MyoD deficient 18h diff v 0h diff GSE10430
Species: Mus musculus
Database: Enrichr library SysMyo Muscle Gene Sets
Study: GSE10430
Set type: genes differentially expressed in disease samples or models against controls
Resource: http://sys-myo.rhcloud.com/

Down-regulated or lower (300):
Abcb1b Abce1 Acot7 Acsl5 Actl6a Actr2 Adsl Ak2 Alcam Alyref Anln Anp32e Apex1 Aprt Areg Por Asns Aspm Aurka Azin1 Banf1 Bcat1 Birc5 Bub1 Bzw2
C1qbp Cars1 Ccn2 Ccna2 Ccnb1 Ccnb2 Ccnd1 Ccnf Cct3 Cct6a Cdc20 Cdc25c Cdc6 Cdca4 Cdca7 Cdca8 Cdk1 Cdkn3 Cdt1 Cenpa Cenpv Chaf1b Chek1 Chst2 Cip2a
Ckap2 Cks1b Coro1c Cse1l Cstf2 Ctbp2 Ctps1 Cyrib Dck Ddx21 Ddx27 Ddx39b Diaph3 Dlx2 Dnajc2 Dnmt1 Dnph1 Dpy30 Dtymk Dusp9 Ebna1bp2 Ect2 Eif4g1 Emg1 Epha2
Ezh2 Ezr Fam162a Farsb Fen1 Fignl1 Fkbp11 Fkbp4 Fosl1 Ftsj3 Fxyd5 G3bp1 Gar1 Gars1 Gart Gclm Gcsh Gja1 Gjb3 Gmnn Gnb4 Gnl3 Gpd2 Grem2 Grk6
Grwd1 Gsto1 Gtf2a2 Gtpbp4 H2ax Hat1 Haus3 Haus6 Hbegf Hells Hk2 Hnrnpd Hnrnpm Hpf1 Hspa4 Hspa9 Iars1 Id2 Ifrd2 Ilf2 Ipo5 Iqgap1 Iqgap3 Kcnn4 Kif11
Kif20a Kif23 Kif2c Kif4 Klf10 Kpnb1 Kras Las1l Lbr Lmnb1 Lrrc59 Lsm2 Lsm3 Lsm4 Mad2l1 Mak16 Map2k3 Mcm2 Mcm3 Mcm4 Mcm5 Mki67 Mrpl12 Mrto4 Mthfd2
Mybbp1a Naa10 Naa15 Naa38 Nap1l1 Nasp Ncaph Ndufaf4 Nek2 Nfatc1 Ngf Nhp2 Nifk Nme1 Noct Myc Nop16 Nop2 Nop58 Npm3-ps1 Nsun2 Nucks1 Nucleolin Nup107 Nup85
Nusap1 Nxt1 Orc6 Otud4 Pa2g4 Pdgfa Pdlim1 Phc2 Phldb2 Pimreg Pla2g4a Plagl1 Plaur Plk1 Plk4 Pmf1 Pno1 Pola1 Ppa1 Ppan Ppid Pprc1 Prc1 Prdx6 Prim1
Prim2 Prkg2 Prpf4b Prps1 Psip1 Pspc1 Psph Ptges3 Lars1 Pum3 Racgap1 Rangap1 Rars1 Rbbp7 Rbl1 Rbm14 Rcc1 Rcl1 Rfc4 Rfc5 Rpa1 Rps6ka4 Rrm1 Rrm2 Rrp1b
Rrs1 Rsl1d1 Ruvbl2 Selenoh Sephs2 Serpinb2 Serpine1 Serpinf1 Sfpq Sfxn1 Shmt1 Slbp Slc25a5 Smad7 Smarcc1 Smc2 Smc4 Snrnp40 Snrpa1 Snrpd3 Snrpe Spdl1 Srm Srsf1 Srsf2
Srsf9 Ssrp1 Tacc3 Taf9 Tagln2 Tars1 Tcerg1 Tcf19 Tcp1 Tes Thap12 Thyn1 Timcc Timp1 Tinagl1 Tipin Tk1 Tkt Tomm70a Top2a Topbp1 Trim59 Trip13 Tspan4 Tsr1
Ttk Tubg1 Txnrd1 Tyms Uba2 Ube2t Ubqln2 Uchl5 Uck2 Ugdh Uhrf1 Usp1 Usp14 Utp18 Utp4 Vars1 Vegfa Vrk1 Wdr43 Wdr77 Wee1 Wnk1 Xpo1 Xpot Rad51
